RAB3D
Homo sapiens, CM4AI KOLF21J CRISPRi Gene Perturbation Atlas, Harmonizome

Up-regulated genes (267):
A3GALT2 AADACL3 ABCF1 ACKR2 ACVR1 ADCK5 AFM AKAP3 ANGPT1 ANKFY1 ANKRD33 ANKRD55 ANXA1 ANXA8 APOL6 APOLD1 ARL9 ART1 ASAH2 ASB12 ASIC4 ATOH8 ATP13A5 B3GALT2 BFSP1
BTBD16 BTNL2 C10orf90 C11orf16 C11orf96 C13orf46 C17orf75 C19orf38 CALCA CATSPERZ CCDC171 CCDC30 CCDC62 CCN3 CCR3 CD6 CD68 CDH10 CFAP107 CFAP276 CFAP44 CFAP57 CGNL1 CKM CLCNKB
CLDN24 CLDN34 CLEC19A CLEC2L COA3 COG5 COL22A1 COLEC10 CRYGB CTF1 CXCL1 CXCL2 CXCR4 CXCR5 DDX4 DENND4C DGCR6 DLX3 DMRT1 DNAH2 DOCK6 DRC5 DYDC2 DYNAP EBF4
EDN1 EHF EIF4E2 ENTPD3 ERFE ETNPPL FAAP100 FAM221A FAM240A FAM240C FAM50A FAM53A FASN FGF9 FGFBP2 FIBIN FITM1 FLACC1 FPR2 FPR3 FSHR GARIN1A GBP2 GCM2 GGCX
GJB3 GLRA3 GLT6D1 GNPAT GNPDA2 GOLGA8H GPR139 GPR83 GRM2 GSTA1 HBG1 HBQ1 HEPHL1 HHIPL2 HLA-DPA1 HLF HMMR HOXC13 HPR HRH1 HUS1 ID3 IRAK3 KCND2 KIAA1210
KIF23 KLK15 KRT17 LANCL3 LCT LITAFD LONRF2 LRPAP1 LRRC8E LRRK2 LRTM3 LSM5 LYPD5 MAGEA2B MARK2 MCCD1 MDFIC2 MILR1 MMP20 MROH5 MRPL45 MSANTD1 MSANTD2 MSC MYO19
MYOCOS NAT9 NCEH1 NDST4 NDUFAF3 NFAM1 NHLRC1 NIBAN3 NID2 NPB NRN1 NT5E OLFML1 OR10A6 OR2I1 OR9Q1 OSR2 PABPC4 PARP15 PCDHGB1 PDK1 PIK3AP1 PLA2G4C PLEKHG7 PLPP4
PLSCR3 PMM1 PNLIPRP1 PPIL1 PRICKLE4 PRPH PRR20G PRSS3 PSMD6 QRFP RDH11 RELA RFNG RIPOR1 RMI1 RNASE1 RNF8 RPS18 RPSA RSPO1 S100G SAA4 SCNN1D SDR42E2 SFTPB
SHC4 SIDT1 SIM2 SLAMF8 SLC25A45 SLC26A9 SLC2A2 SLC2A7 SLC46A3 SLC6A3 SLX1A SMAD4 SMARCD2 SMCO2 SMIM17 SMIM22 SMIM35 SMTNL2 SOWAHA SPDYE6 SPINK14 SPINT2 SPINT3 SPRED2 SPTB
SQOR STAM STAMBP STMND1 SULT1A4 SYCP1 TAGLN3 TARM1 TBC1D28 TCF21 TCL1A TDRKH TEX19 THNSL2 THPO TKT TMC2 TMEM132D TMEM176A TMIGD2 TMPRSS4 TP63 TRADD TRPV5 TSGA10IP
TXNDC8 UGT1A8 UPK1A USP26 VCAM1 VKORC1 WFDC1 WIPI2 XPNPEP2 ZBTB16 ZCCHC3 ZMYND15 ZNF101 ZNF623 ZNF695 ZNF705G ZNF835
